Organism: Rattus norvegicus
Source: Enrichr library TG GATES 2020
Set type: genes differentially expressed in rat or human cells and tissues after a compound
Resource: https://toxico.nibiohn.go.jp/english/

Genes (344):
Serpine2, Isyna1, Cxcl9, Cidea, Itsn2, Anxa7, Hycc2, Pklr, Ccna2, Arhgap5, Rgs10, Sdf2l1, Lrp5, Ugdh, Lrrc51, TRIM34B, RT1-Db1, Tkfc, Cimap1b, Knstrn, Gstm4, Sin3a, Eml4, Hnrnpa1, Bub1,
Clec4a2, Clec4a3, Adora1, Csf1r, Clec4m, Ednra, RT1-S3, Rbp7, Kmt2e, Abhd2, Abi3bp, Id3, Krt19, Myl9, Col1a1, LOC102547700, Aldh1a7, Tbc1d31, Ist1, Raph1, Ugt2b7, Xcl1, Paqr9, Aldh1b1, Wfdc1,
Sox4, Plaat3, Kif20a, Col1a2, Trub1, Icoslg, Ahsp, Slc6a6, Mgst2, Prune2, Slc3a1, Cd74, Prkaca, Ugt2b1, Cxcl12, Msn, Wipf1, Anxa1, Hmox1, Stk10, Igfbp3, Plpp3, Lcmt1, S100a10, Aif1,
Atxn1l, Gsr, Prkab1, H1f0, Lect2, Itgal, Pdgfrb, Ghrl, Tmsb4x, Mmp2, Slco1b2, Slc9a9, LOC100910973, Ppp1r3d, Hibch, Il1a, Cyp1a1, Ugt2a1, Lgals1, Cirbp, Pla2g4a, Nr3c1, Tmem97, Fstl1, Txnip,
Ggt1, Glyatl2, Glipr1, Chpt1, Klf6, Ptgfr, Ezh2, Ptprc, Fam89a, Rsad2, Slc26a8, Tcf19, Tmtc1, Negr1, Atp11c, Cdkn2c, Ctf1, LOC102550606, Aldh1a1, Pf4, Uba5, Col5a1, LOC100912031, Lox, Nqo1,
Popdc2, Parpbp, Pla2g2a, Nt5e, Tfec, Ptprj, Smagp, Tmed3, Igfbp7, Slc25a12, Pip4k2a, Arrdc4, LOC501038, Ctla2a, Slc13a4, Ugt2b34l1, Crem, Prr5, Atp5if1, Map4k4, Marcks, C2h4orf46, Ccnb2, Coro1a, Ap1s2,
Cdc25b, Col6a1, RT1-Ba, Pex11a, Eno3, Sephs2, Hmmr, Got1, Axl, Anapc2, Ska1, Ccnb1, Gulo, Rgs16, Neu2, Fcna, Tpm2, Ifi27l2a, Ncoa7, Ube2c, Crip1, Csgalnact1, Cdh2, IFI211, Armc5,
Cav2, Npas2, Lmo7, Fgl2, Nusap1, Zfp697, 2610008E11Rikl, Chic1, RT1-Da, Pxdn, Tuba4a, Slfn2, Avpr1a, Hyls1, Krt10, LOC102554026, Pou6f1, Reep6, Slc34a2, Spc25, RT1-CE5, Elovl5, Pla2g12a, Hsdl2, Nectin2,
Aurkb, Tnrc6a, Extl1, Ube2o, Cpb1, Evl, Top2a, Enc1, Iqgap1, Ephx1, Lrat, C2h4orf33, Slc17a3, Lancl1, Serpinb9, Cxxc1, Apbb1ip, Serpinh1, Adgre1, Cdadc1, Stac3, Psmb9, Mest, Gask1b, Cenpw,
Gatm, Mylip, Ptprm, Rac2, Slc26a1, Tmem205, Napsa, Rt1-ec2, Psma7, Kyat1, Zdhhc2, Tp53inp1, Alas2, Adh1c, Bgn, Ackr3, Slfn5, Vim, Arhgef28, Ptprf, Rnf6, Tent5c, Cyp3a23-3a1, Slco1a6, Hnrnpu,
Hmgn3, Nipbl, Ramac, Vnn1, Mkrn1, Upk1b, Il18bp, Cyp2t1, Ccl6, Atg10, Nfib, Cnppd1, Col14a1, Fyb1, Fbn1, Cd48, Nrep, Pde4b, Bmf, Tacc3, Sparc, Gsta4, Trim59, Adra2b, Anxa2,
Sod3, Pabpc1l2a, Nectin3, Ccl5, Col5a2, Hbb-b1, Hopx, Adamts9, Oaf, Rcan1, Ppcs, St8sia1, Cdk1, Creg1, Ano7, Pycard, C1rl, Tp53i11, Cd53, Plvap, Dzip3, C13h1orf21, Cdkn3, Inhba, Jam2,
Serpina6, Ccnd1, Decr1, Reln, Apoa4, Csrp1, Eva1a, Tmem86a, Ca2, Pmp22, Zbtb20, Cdca3, Veph1, Akr7a3, Psmb8, Stra6l, Tlr1, Gstm3, Angpt2, Asns, Tyrobp, Col3a1, Xiap, Tango2, Ier2,
Igsf10, Prc1, Pttg1, Dhrs1, Loxl2, Ech1, Cyp7a1, Gsta3, Eci1, Flii, Trib3, Ccdc80, Manba, Cyp1a2, Akr1c3, Mapkapk2, Pck2, Dlgap1, Irf7

Gene list: 3d PCT
